Organism: Homo sapiens
Source: Enrichr library LINCS L1000 Chem Pert
Set type: genes differentially expressed after treatment with a drug or compound
Resource: https://clue.io/

Up-regulated or higher (14):
AAGAB ALPG ARID4B CA4 CASP1 CCND2 CD163 EXT1 GRK6 IDUA INTS9 ITCH KCNJ12 TAPBPL

Down-regulated or lower (21):
- ALPK3 (alpha kinase 3)
- AMZ2 (archaelysin family metallopeptidase 2)
- ANXA11 (annexin A11)
- ARHGEF17 (Rho guanine nucleotide exchange factor 17)
- ARL4A (ARF like GTPase 4A)
- ASMT (acetylserotonin O-methyltransferase)
- BCLAF1 (BCL2 associated transcription factor 1)
- BRD4 (bromodomain containing 4)
- CA5BP1 (carbonic anhydrase 5B pseudogene 1)
- CASP10 (caspase 10)
- CCT8L2 (chaperonin containing TCP1 subunit 8 like 2)
- CDH4 (cadherin 4)
- CDH6 (cadherin 6)
- DDX17 (DEAD-box helicase 17)
- ELAVL2 (ELAV like RNA binding protein 2)
- IL6ST (interleukin 6 cytokine family signal transducer)
- MNAT1 (MNAT1 component of CDK activating kinase)
- RMC1 (regulator of MON1-CCZ1)
- STXBP1 (syntaxin binding protein 1)
- TRAPPC11 (trafficking protein particle complex subunit 11)
- VAV3 (vav guanine nucleotide exchange factor 3)

Gene set: CPC020 VCAP 24H-acebutolol hydrochloride-10.0
